Set: Rotavirus infection of children C1442797 human GSE2729 sample 43
Species: Homo sapiens
Database: Enrichr library Disease Perturbations from GEO
Study: GSE2729
Set type: genes differentially expressed in disease samples or models against controls
Resource: http://www.ncbi.nlm.nih.gov/geo/

Up-regulated or higher (293):
ADAR, ADM, APOBEC3B, ARF1, ARHGDIA, ARID5A, ARL4C, ATF4, ATP5F1C, ATP5ME, ATP6V0C, B2M, BCL2A1, BCLAF1, BLVRA, BMAL1, BNIP2, BST2, BTG1, BTG2, BUD31, CCDC69, CCL2, CCL3, CCL4,
CCL8, CCT8, CD38, CD6, CD63, CD69, CD83, CDKN1A, CEBPB, CHD1, CIB1, CIRBP, CIRSR, CKAP4, CLDND1, CLEC2B, CLK1, CNBP, COX4I1, COX5A, COX6A1P2, COX7A2, COX7B, COX8A, CSNK1E,
CTNNB1, CTSL, CXCL10, CXCL2, CXCL8, CXCR4, CYAT1, CYCS, DAZAP2, DCTN6, DDIT3, DDIT4, DDX21, DDX39A, DDX3Y, DNAJB6, DUSP1, DUSP2, DYNLT1, EEF1D, EIF1, EIF1B, EIF4G2, EIF4H, ELOC,
EZR, FAU, FCGR1A, FOSB, FTH1, G0S2, GABARAPL1, GADD45B, GAPDH, GLUL, GNA15, GNLY, GTF3A, GUSBP11, GZMA, GZMB, H1-10, H2AC18, H2AZ1, H3-3B, HEBP2, HERPUD1, HIF1A, HLA-A, HLA-C,
HLA-G, HLA-J, HMGA1, HMGB2, HMGN2, HNRNPA1, HNRNPH1, HNRNPK, HSP90AA1, HSP90B1, HSPA5, ID2B, IDI1, IER2, IER3, IFI27, IFI35, IFI44, IFI44L, IFI6, IFIT1, IFIT3, IFITM1, IFITM3, IGHA1,
IGHG4, IGHM, IGK, IGKC, IGLV3-25, IGLV@, IL1B, IL6, IRF1, IRF7, ISCU, ISG15, ISG20, ITM2A, JARID2, JCHAIN, JOSD1, JTB, JUN, JUNB, JUND, KLF10, KLF6, KLRB1, KRT10,
LAPTM4A, LAPTM5, LDHA, LGALS1, LILRA3, LILRB4, LITAF, LOC100290036, LOC100510361, LOC150776, LSM14A, LY6E, MAFF, MAP1LC3B, MAPK8IP3, MARCKS, MCL1, MIF, MOAP1, MT1A, MT1F, MT1H, MT1M, MX1, MYDGF,
NAMPT, NFIL3, NFKBIA, NINJ1, NKG7, NME2, NMI, NXF1, OAS1, ODC1, OTUD4, P4HB, PDE4B, PHF1, PI4KAP2, PIM2, PLAUR, PLSCR1, POLR2I, PPP1R15A, PPP1R16B, PPP6C, PPP6R1, PRNP, PSMA6,
PSMB1, PTGS2, PTMA, RABGGTB, RBM3, RBM38, RGS1, RGS2, RNASE2, RNPS1, RPL12, RPL13A, RPL14, RPL24, RPL28, RPL36AL, RPL37, RPL37A, RPL38, RPL41, RPLP0, RPS12, RPS15, RPS18, RPS19,
RPS20, RPS25, RPS29, RPS4Y1, RSAD2, RUNX3, S100A8, SARAF, SAT1, SCO2, SEC61B, SEC61G, SERPINB2, SERPING1, SFPQ, SH2B3, SIK1, SLBP, SLC2A3, SLC7A5, SMAD7, SMG1P5, SNRPA, SNRPA1, SNRPB,
SNRPB2, SNRPC, SOX4, SPOCK2, SRGN, SRP14, SRSF11, SRSF5, SRSF6, SSB, SSR4, STK17B, STRAP, SUB1, SUPT5H, TACC1, TAPBP, TIMP1, TMED2, TMEM123, TNFAIP3, TNFSF10, TOMM20, TRAF4, TSC22D3,
TSPYL2, TUBA1B, TUBB4B, TYMP, U2AF1, UBB, UBC, UBE2D3, UBE2L6, UBE2S, UPP1, UQCRFS1, UQCRH, WTAP, XBP1, YBX1, YME1L1, ZFP36

Down-regulated or lower (307):
ABLIM1, ACTB, ACTG1, ACTN1, ACTR2, ACTR3, AHNAK, ALDH2, ALOX5AP, ANP32A, AP1S2, AP2S1, APLP2, ARHGAP25, ARHGAP45, ARHGDIB, ARHGEF1, ARHGEF18, ARHGEF6, ARPC1B, ARPC2, ARPC3, ARPC5, ATP5MC3, ATP5MF,
ATP6V0E1, ATP6V1B2, BCAP31, BTN3A3, CALM1, CALM2, CAP1, CAPNS1, CAPZB, CAT, CCL5, CCR7, CCT5, CD1C, CD1D, CD2, CD247, CD27, CD3D, CD46, CD48, CD52, CD53, CD79B, CD8A,
CD99, CDC25B, CDK2AP2, CFP, CITED2, CLTA, CLU, CORO1A, COX6B1, COX7C, CPVL, CRIP1, CRLF3, CSTA, CSTB, CTSA, CX3CR1, CYBA, DDX17, DDX39B, DGKA, DUSP6, DYNLL1, ECH1, EEF1A1,
EEF1B2, EEF1G, EEF2, EIF3CL, EIF3E, EIF3F, EIF3K, EIF3M, EIF4B, EMP3, ERP29, ESYT1, EVI2B, F13A1, FAM32A, FBL, FBXO9, FCER1G, FCGR3A, FCMR, FCN1, FGL2, FGR, FLII, FOS,
FYB1, GABARAP, GABARAPL2, GDI2, GLRX, GMFG, GNAI2, GNG11, GPSM3, GPX1, GSTP1, H3P6, HADHA, HAX1, HBA1, HBB, HCK, HCLS1, HLA-DMB, HLA-DPA1, HLA-DPB1, HLA-DQA1, HLA-DRA, HLA-F, HNRNPA2B1,
HSPA8, ICAM2, ICAM3, IFI30, IL27RA, IL32, IL4R, IL7R, ITGA2B, ITGB2, LASP1, LBR, LCK, LCP1, LDHB, LEF1, LEPROTL1, LGALS2, LOC100510519, LOC642817, LPXN, LRRN3, LST1, LTA4H, LTB,
LUC7L3, LYZ, MBNL1, MECP2, MNDA, MS4A1, MYH9, MYL12A, MYL12B, NACA, NCKAP1L, NCOA4, NDUFB1, NDUFB3, NEDD8, NPC2, NPM1, NPTN, NRGN, NSUN5P2, NUCLEOLIN, OAZ1, PABPC1, PCBP1, PDCD6,
PDHB, PF4, PFDN5, PFN1, PGD, PHB2, PLAAT4, POLD4, POLR2G, PPBP, PPIA, PPP1CA, PRDX1, PRDX2, PSAP, PSMB10, PSMB4, PSMC5, PTPN6, PTPRC, RAC2, RACK1, RASGRP2, RBM5, RBM6,
RGS14, RGS19, RNF44, RPL10, RPL10A, RPL11, RPL15, RPL17, RPL18, RPL19, RPL21, RPL22, RPL23, RPL23A, RPL27, RPL3, RPL30, RPL31, RPL32, RPL34, RPL35, RPL4, RPL5, RPL6, RPL7,
RPL8, RPL9, RPLP1, RPLP2, RPS10, RPS11, RPS13, RPS14, RPS15A, RPS16, RPS2, RPS21, RPS23, RPS24, RPS27A, RPS28, RPS3, RPS3A, RPS4X, RPS5, RPS6, RPS7, RPS8, RSRP1, S100A10,
S100A11, S100A9, SACM1L, SELL, SEM1, SEPTIN5, SH3BGRL, SKAP1, SKAP2, SLA, SLC25A6, SLC35E2A, SNORA21, SNURF, SNX3, SORL1, SPARC, SPIB, SPNS1, SPOP, SRP9, SRSF1, SSBP1, ST6GAL1, SUMO2,
SYPL1, TAGLN2, TARP, TCF7, TCL1A, TKT, TLN1, TMSB10, TMSB4X, TMT1A, TNFAIP2, TNFAIP8, TOMM7, TPT1, TRAC, TRAF3IP3, TRAJ17, TRBC1, TRBC2, TRIB2, TSPO, TUBA4A, TXNIP, TYROBP, UCP2,
UQCR11, VAMP8, VCAN, VCL, VIM, YWHAB, ZNF91
